Organism: Homo sapiens
Source: Enrichr library LINCS L1000 Chem Pert
Set type: genes differentially expressed after treatment with a drug or compound
Resource: https://clue.io/

Up-regulated or higher (50):
CEP76, JPT2, C19orf53, AMPD3, TLCD3A, CDC27, EP300, BIRC2, XK, PLEKHH3, DAP, TRAM2, BCLAF1, AASS, AMDHD2, ZNF839, ARSL, APC2, ACVR1, ERAL1, ZKSCAN5, PTPRC, CHL1, CLN3, CEP97,
EHMT1, FLJ42627, EPOR, CCDC81, ANKRD12, IL16, CCL5, ATP2B3, PLCE1, GRN, GHR, ADH5, CD81, AMZ2, ATP2B1, GTF2H3, APBA1, BTBD3, CASKIN2, CHN2, ITPR1, DMWD, ALDH3A2, CPD, POLR1HASP

Down-regulated or lower (32):
- AKR1C1 (aldo-keto reductase family 1 member C1)
- ALDOC (aldolase, fructose-bisphosphate C)
- AP1M2 (adaptor related protein complex 1 subunit mu 2)
- ATP2A3 (ATPase sarcoplasmic/endoplasmic reticulum Ca2+ transporting 3)
- ATXN1 (ataxin 1)
- ATXN7L1 (ataxin 7 like 1)
- BEST2 (bestrophin 2)
- BID (BH3 interacting domain death agonist)
- CD3G (CD3 gamma subunit of T-cell receptor complex)
- CD4 (CD4 molecule)
- CDV3 (CDV3 homolog)
- CEP170 (centrosomal protein 170)
- CYP4F11 (cytochrome P450 family 4 subfamily F member 11)
- DOCK9 (dedicator of cytokinesis 9)
- EID1 (EP300 interacting inhibitor of differentiation 1)
- EPAS1 (endothelial PAS domain protein 1)
- GGCX (gamma-glutamyl carboxylase)
- HAVCR1 (hepatitis A virus cellular receptor 1)
- HAX1 (HCLS1 associated protein X-1)
- IDH1 (isocitrate dehydrogenase (NADP(+)) 1)
- IGF1R (insulin like growth factor 1 receptor)
- MAPKBP1 (mitogen-activated protein kinase binding protein 1)
- MOG (myelin oligodendrocyte glycoprotein)
- P2RY13 (purinergic receptor P2Y13)
- PDE4DIP (phosphodiesterase 4D interacting protein)
- PGAM1 (phosphoglycerate mutase 1)
- PHC1 (polyhomeotic homolog 1)
- PPIA (peptidylprolyl isomerase A)
- PPP2R5A (protein phosphatase 2 regulatory subunit B'alpha)
- QKI (QKI, KH domain containing RNA binding)
- RAB3GAP2 (RAB3 GTPase activating non-catalytic protein subunit 2)
- TEX41 (testis expressed 41)

Gene list: CPC007 A375 24H-BRD-K87964538-10.0
